CPC006 VCAP 6H-hli 373-10.0
Homo sapiens, Enrichr library LINCS L1000 Chem Pert

Set type: genes differentially expressed after treatment with a drug or compound
Resource: https://clue.io/

Up-regulated or higher (25):
ABI2, ACTB, ADRA1A, ASXL2, BAZ2A, BMP7, CCDC144A, CDKN1C, CFAP68, CSNK1A1, ENSA, GAS2, HBB, HHEX, HNRNPA3, IL16, KNG1, LOC100499177, MACF1, NR2E3, NUDT21, PATJ, PLS1, PVALB, PWP1

Down-regulated or lower (34):
- AAGAB (alpha and gamma adaptin binding protein)
- ACAA1 (acetyl-CoA acyltransferase 1)
- AKR1C1 (aldo-keto reductase family 1 member C1)
- AP2B1 (adaptor related protein complex 2 subunit beta 1)
- APBA1 (amyloid beta precursor protein binding family A member 1)
- ASRGL1 (asparaginase and isoaspartyl peptidase 1)
- ATP6V1D (ATPase H+ transporting V1 subunit D)
- C1orf35 (chromosome 1 open reading frame 35)
- CLDN15 (claudin 15)
- CORO1A (coronin 1A)
- CPSF7 (cleavage and polyadenylation specific factor 7)
- CROCC (ciliary rootlet coiled-coil, rootletin)
- CYP51A1 (cytochrome P450 family 51 subfamily A member 1)
- DMWD (DM1 locus, WD repeat containing)
- EGFR (epidermal growth factor receptor)
- EPOR (erythropoietin receptor)
- EPRS1 (glutamyl-prolyl-tRNA synthetase 1)
- ERG (ETS transcription factor ERG)
- GM2A (ganglioside GM2 activator)
- GRID2 (glutamate ionotropic receptor delta type subunit 2)
- HUS1 (HUS1 checkpoint clamp component)
- IDH2 (isocitrate dehydrogenase (NADP(+)) 2)
- IL17RC (interleukin 17 receptor C)
- NOSIP (nitric oxide synthase interacting protein)
- NPEPL1 (aminopeptidase like 1)
- P4HA2 (prolyl 4-hydroxylase subunit alpha 2)
- PDE4DIP (phosphodiesterase 4D interacting protein)
- PKLR (pyruvate kinase L/R)
- RBM15B (RNA binding motif protein 15B)
- REEP4 (receptor accessory protein 4)
- RPA1 (replication protein A1)
- RREB1 (ras responsive element binding protein 1)
- SLC14A2 (solute carrier family 14 member 2)
- TERF2IP (TERF2 interacting protein)
